Organism: Homo sapiens
Source: Harmonizome dataset LINCS L1000 CMAP CRISPR Knockout Consensus Signatures
Set type: gene perturbation
Association: gene-gene associations by differential expression of gene A following perturbation of gene B
Measurement: gene expression by L1000 assay

Increased expression (250):
RPS4Y1, EIF1AY, KDM5D, SPARC, MMP12, TUBA1A, GMDS, ID1, EFEMP1, AXL, HMGB3, OXA1L, BIRC2, IFRD2, OLFM4, PSIP1, LEFTY1, DHRS3, MT1G, BACE2, SORD, PCYOX1L, AKR7A2, ASH2L, GREM1,
EPCAM, BCHE, COL1A2, RNASEH2A, SERPINF1, IFITM1, CXADR, PLN, LOXL1, CDC45, BIRC5, MT1F, FXYD3, ADGRG6, GCHFR, SLC44A4, PIN1, NVL, TTC19, MTHFD1, RGS10, EIF5A, SNCA, TMT1A, MUC4,
LMNB1, ACTG2, C7, NBL1, SCNN1A, NT5E, MT1HL1, BPHL, SMARCD2, SPINT2, PLXNA1, TDP1, MYH10, SERPINB6, PTPRN2, CCDC85B, RNF130, IMPDH2, COG7, ID3, LTBP1, HAMP, NQO1, DDHD2, ADAMDEC1,
CALML4, MACF1, AMIGO2, PLPBP, DHTKD1, LPAR6, ACP3, LTB, ICMT, PTTG1, FN1, GPX2, DHFR, AKR7A3, OAS1, RPS6KA1, SNHG32, ENO2, STEAP1, MLPH, UGT2B17, IFITM3, ZFP36L1, ST6GAL1, FOXF1,
COL10A1, EPHB2, COL11A1, FGFR3, DKK3, PYGB, FERMT1, MME, WFDC1, NUSAP1, CAMK2N1, MUC5AC, SIVA1, MT2A, DENND3, PRPF4, TOX3, MMP11, SMAD6, FCGBP, HELLS, SFTPA2, PTK2, COL5A2, RARRES1,
LUM, SYNE2, ALDH1A3, MUC2, KYNU, DOCK4, SEMA3C, PFKL, HAUS4, LAGE3, ACOX2, NEDD9, NR2F1, PASK, AKR1A1, GTPBP8, DDX3Y, ASF1B, CSGALNACT1, ADH1C, ZMIZ2, GINS1, ESD, NANS, CD9,
DDX60, NUCKS1, DCXR, THYN1, SLC39A8, EIF4EBP1, LTA4H, RAB25, THBS1, KRT20, USP9Y, CPS1, PCLAF, CRYL1, POU2AF1, MT1H, ACKR3, CLCA1, AHCY, CDH1, TP53, EPHA3, BLNK, TESK1, BCL11A,
MYBL2, PBLD, MYB, HMGA1, HLA-B, HTRA1, ADORA2B, SCGB1A1, FOXF2, FLOT2, ISYNA1, TCF21, ITGB3BP, OAS3, UBE2C, NPM3, ABHD2, RAB31, CIRBP, ASB13, GINS2, SPOCK2, ADH5, APIP, CAB39,
VNN1, CYFIP2, CCNB2, GLRX5, MYH11, ADIRF, HSD11B2, TFF3, ACD, HOXB13, CA9, MAP2K6, HPRT1, SDS, SLC6A8, KCNN4, SREBF1, LIG1, CCR5, GCAT, NINL, NSL1, F2R, ATP6V0E2, SORL1,
TFF1, TBC1D31, STMN1, DEFA5, ADAM28, PTGER2, FAM162A, SQOR, USP18, DNAJC12, UFM1, RPL13, EPRS1, PITX1, CEACAM5, MOXD1, MECOM, CENPM, CBS, GATD3, BRCA1, TIA1, MUC1, NETO2, HMG20B

Decreased expression (249):
XIC, CRYAB, HSPA1A, HSPB8, MAGEA3, TARP, TRIB3, DUSP5, TENT5A, F13A1, MYBPC1, SELENOP, RNPS1, CHI3L1, SLN, CLU, AZGP1, SC5D, PIP, GATM, PDZK1, NAMPT, CADM1, DKK1, KRT14,
PLIN2, LTF, SNAP25, NRCAM, HMGCS1, SCGB2A2, ANKRD10, AGT, DDX10, FRS2, TTN, FAM110B, SMC1A, CHI3L2, CTSG, RTN2, ZBTB18, ACSL1, CKM, NEFM, RRAGD, PON3, RRAGC, HMOX1, BEX1,
STC2, SOX9, PEG10, IL32, CNN3, DCLK1, SUPV3L1, SERPINB2, TSC22D2, TM4SF1, HSPA9, ME1, KLHL41, YME1L1, FNDC3B, GARS1, CPD, GPX3, CXCL13, TGFBR3, GADD45A, CD36, HEATR1, GLS, KRT7,
ENPP2, CCNG2, MAPK6, SENP6, PTN, RORA, GAREM1, HOMER1, ASS1, SCGB1D2, TNFAIP6, ATP6V1C1, MAGEA12, KRT17, ADGRL2, TIPARP, SERPING1, MYL1, UGCG, IL6, TAC1, ACTA1, PITX3, PPP1R3C, FOLR1,
G0S2, DLK1, IGF2BP3, SLC2A1, ZNF281, MSRB1, TPD52L1, STK26, MET, SPTAN1, SOWAHC, RAB11FIP2, NPC1, GRIA2, RAPGEF2, KPNA4, MOB4, ACKR1, SERPINI1, RBMS1, TTR, SSX1, C1S, ANK2, ASNS,
HSPA5, SLC30A1, CHGB, SASH1, VEGFD, RIT1, ADAM10, FABP7, FIS1, MYC, LYPD3, APOD, PDGFC, CFB, WASL, MAOB, NOTCH2, CYP1B1, SEZ6L2, EDNRB, MALL, BCL3, DNAJB9, TRAPPC3, TUFT1,
PLCB1, MAN2A1, KLK6, BICC1, PLAGL1, TSPO, DYNLL1, AFF4, SNX7, NFATC3, TNNC2, ELL2, MAP1LC3B, SUB1, EMX2, ARHGEF3, OGT, UGT2B28, CRCT1, RAB7A, ZNF43, MED21, TEX10, OXTR, CCL4,
RCAN1, MYL2, CPVL, ELMO1, ACTC1, SLC1A3, EGR1, KLK5, KIF5B, SPTBN1, INPP1, SCGN, HSPA6, TGM3, GBA1LP, MAGEA4, HIPK3, GPC3, FAM3C, KTN1, BCAT1, ADAMTS5, HBP1, CXCL12, PNMA2,
HSPA2, CD59, EHHADH, DPP8, ITGAM, NFE2L2, DLD, SLC2A6, GSTA1, MEOX2, MIR22HG, PTP4A1, RTN4, CITED1, RHOB, TMPRSS11E, CXCL2, FAM30A, KLHL24, MAGEA1, GPRC5B, TNNT1, LPIN1, EREG, RND3,
STAM, BRD4, TMED5, ATF3, TUBA4A, PPL, SERTAD2, MCL1, CPB1, SLC7A11, MELTF, MCFD2, PELI1, CNOT4, RNF19B, COQ10B, SULT1C2, ZIC1, PDZK1IP1, ABCB1, DEPP1, SPINK5, MYOT, RNF115

Gene list: NALCN
sodium leak channel, non selective. NALCN forms a voltage-independent, nonselective, noninactivating cation channel permeable to Na+, K+, and Ca(2+). It is responsible for the neuronal background sodium leak conductance (Lu et al., 2007 [PubMed 17448995]).[supplied by OMIM, Mar 2008] (NCBI Entrez Gene Database, 259232)
Link: https://ncbi.nlm.nih.gov/gene/259232
